# Zomepirac-2.8 mg/kg in Saline-Rat-Liver-0.25d

Organism: Rattus norvegicus
Source: Enrichr library DrugMatrix
Set type: genes differentially expressed in rat or human cells and tissues after a compound
Resource: https://ntp.niehs.nih.gov/drugmatrix/

Up-regulated or higher (284):
Aadat, Acss2, Acta2, Adh1c, Adhfe1, Auh, Agt, Aifm1, Akap4, Akr1a1, Akr7a3, Alas1, Aldh3a2, Aldh6a1, Amfr, Ang, Aox1, Arf4, Arg1, Arl8b, As3mt, Asgr1, Atp5f1a, Atp5f1c, Atp5mc1,
Atp5mf, Atp6ap2, Avpr1a, Azgp1, Bach1, Bkgd, Bri3, C17h6orf62-ps1, C1qa, C1qb, C1qbp, C1s, C2, C3, C4bpb, Ca3, Capn6, Ccdc47, Ccl22, Ccl6, Cd74, Cdo1, Cdv3l1, Cfi, Cfl1,
Chchd3, Chdh, Chpt1, Clta, Cnn3, Cox5a, Cp, Cpt1a, Cstb, Ctbs, Ctsh, Cyp1a2, Cyp2c6, Cyp2j3, Cyp3a18, Cyp3a23-3a1, Cyp4f6, Cyp51, Cyp7a1, Cyp8b1, Decr1, Dgat2, Dnaja2, Ece1, Eci3,
Eef1g, Ehhadh, Ei24, Eif3h, Emc3, Enc1, Enpp3, Esd, Etfb, F10, F5, Fabp1, Fads1, Fam120a, Fbp1, Fetub, Fgb, Fgfr2, Fh, Fmo3, Fmo5, Fth1, Gbe1, Gc, Gch1,
Gdf15, Gdi2, Gk, Glul, Gne, Gnmt, Gpnmb, Gsr, Gsta3, Gys2, Hacl1, Hadh, Hadhb, Hdip1, Hmga2, Hmgb1, Hmgcr, Hmgcs1, Hmgn1, Hnrnpk, Hp, Hprt1, Hsd17b10, Hsd17b12, Hsd17b2,
Hspa5, Hspa8, Hypk, Icam1, Idi1, Ifrd1, Il6r, Immt, Irak1, Itgb1, Itih3, Itih4, Ivns1abp, Kdelr2, Lamp1, Lamtor2, Ldhal1, Lgals8, Lipc, LOC100910973, LOC690768, Lrpprc, Lypla1, Man1a1, Maob,
Marchf6, Mdh2, Mfsd2a, Mgat4b, Mrfap1, Mrps28, Mrps35, Mtarc2, Mtss1, Myadm, Myh9, Ndfip1, Ndufa3, Ndufs2, Ndufs6, Nfib, Ninj1, Nipsnap3a, Nit2, Nlrp6, Nme2, Nop10, Nqo1, Nsdhl, Nudt4,
Oaf, Orm1, Os9, Pah, Paics, Pcbp1, Pck1, Pfkfb1, Pianp, Plac8, Plau, Plbd2, Pon1, Pon2, Popdc2, Ppcs, Prdx1, Prkd3, Proc, Prodh1, Psmb4, Psmb9, Psmd2, Psme2, Pts,
Pxmp2, Pyroxd2, Rab5if, Rack1, Rad23b, Rbm39, Retreg1, Rfk, RGD1565157, RGD1565889, Rida, Rnase4, Rnf130, Rpl10, Rpl18, Rpl29, Rpl32, Rpl35a, Rps11, Rps17, Rps3a, Rps5, Rps7-ps20, Rps8, Rpsa,
Rrbp1, RT1-Da, Scarb1, Sdcbp, Sdf4, Sdhd, Sephs2, Septin2, Serpina3m, Serping1, Slc22a1, Slc25a30, Slc2a9, Slc40a1, Slco2b1, Smim14, Smpd1, Smpdl3a, Sod1, Sod2, Son, Sorbs1, Spp2, Srd5a1, Srd5a2,
Ssr3, Stard10, Stbd1, Sult1a1, Sult2a1, Sypl1, Tgoln2, Tm9sf2, Tmed2, Tmed9, Tmem150a, Tomm20, Tpsb2, Tpt1, Trak1, Tspan31, Tyrobp, Ugdh, Ugp2, UGT1A6, Upb1, Uqcrc2, Uqcrh, Vegfa, Vmp1,
Vtn, Wbp1l, Wbp2, Yars1, Ybx1, Ybx3, Zc3h15-ps3, Zfand6, Zfp638

Down-regulated or lower (316):
Abat Abcb11 Abcc2 Abhd14b Acaa2 Acadl Acadm Acads Acadvl Acly Acox2 Acsl1 Acsl4 Actl6a Adipor2 Adtrp Agxt2 Aif1 Akr1d1 Alb Amacr Anp32a Apcs Apoa1 Apoa2
Apoa5 Apoc1 Apoe Araf Arf5 Tat Atp5f1d Atp5mc2 Atp5mc3 Atp5pb Atp5po Baat Babam2 Bckdhb Bola1 Bsg Btf3 C18h18orf32 C1h11orf58 C4bpa C9 Camk1 Cbr4 Cd14 Cd302
Cdc42 Cela1 Ces1c Ces1e Churc1 Cisd1 Clec4f Clpx Clu Cmc1 Cope Cops4 Cops9 Copz1 Cox14 Cox7a2l Cox7b Cpb2 Crb3 Creg1 Crem Csad Csde1 Cth Cyb5a
Cyp2a2 Cyp2c11 Cyp2c22 Dctpp1 Dcxr Ddc Ddx6 Dhrs1 Dhtkd1 Dmac1 Dnajc15 Dnajc24 Dpys Dstn Dus1l Echs1 Egfr Eif2s1 Enpp2 Ephx1 Ethe1 Fahd2a Fam98a Fasn Fbxo9
Fcna Fkbp11 Fmo1 Ftcd Furin G6pc1 Gadd45gip1 Gck Gckr Gda Glyatl2 Grpel1 Gsta2 Gstm1 Gstp1 Gstt3 Gucy1b2 H1f0 Haao Hacd2 Hao2 Havcr1 Hoga1 Hpn Hrg
Hsd17b6 HSD3B Hsd3b7 Hspb8 Hspe1 Iah1 Inmt Insig2 Isca2 Ivd Jagn1 Jtb Kcna2 Khk Pnp Klkb1 Kynu Lage3 Lamtor1 Larp4b Lias Lsr Macrod1 Map2k5 Masp2
Mbl1 Med11 Mgmt Mgst1 Mpc1 Mrpl14 Mrpl15 Mrpl16 Mrpl28 Mrps16 Mrps24 Mrps25 Mrps33 Mrps5 Mrps7 Msrb1 Mst1 Mterf4 Nae1 Naxd Naxe Ncl-ps1 Ndufa5 Ndufb10 Ndufb11
Ndufb5 Ndufb8 Nedd8 Nfe2l2 Nipsnap1 Nlgn2 Nme3 Nr1h4 Nubp1 Nudt16l1 Otc P4hb Pabir1 Paxx Pbld1 Pdcd6ip Pdia3 Pdia4 Pdia5 Pecr Pemt Pfdn1 Pfdn5 Pgrmc1 Phpt1
Pigr Pitpnb Pklr Plg Plpp3 Plrg1 Pmpca Pmvk Pnrc1 Polr2i Ppa1 Ppp1r3c Ppp2r1b Prdx4 Prelid1 Prodh2 Psma1 Psma4 Psma5 Psma6 Psmb2 Psmb3 Psmb7 Psmc2 Psmd13
Psmg1 Pttg1ip Rab11a Rab38 Rarres2 Rbis Rbp1 Retsat RGD1561181 Rnh1 Rnls Rpl10a Rpl12 Rpl39 Rpl6 Rps10 Rps15 Rps19 Rps20 Rps6 S100a16 Sar1b Sdf2l1 Sds Selenbp1
Selenof Selenop Serp1 Serpina3c Serpind1 Sert1 Shmt2 Sigmar1 Slc10a1 Slc22a7 Slc27a2 Slc2a2 Slpi Smad5 Snw1 Sparc Spcs3 Ssna1 St3gal6 Stac3 Stmp1 Sub1 SULT1C1 Sult1e1 Swi5
Tbca Tcea3 Tcp1 Tent2 Thnsl2 Timm10 Timm13 Tmed7 Tmem126a Tmem14c Tmem176a Tmem223 Tmem256 Tmem50a Tnfrsf9 Tor1aip1 Tprg1l Tram1 Tsku Tst Ttc1 Tuba1b Tubb4b Txn1 Txnip
Ube2b Ube2l6 Ubl4a Ufsp2 Ugt2b15 Unc50 Uqcc2 Use1 Usp18 Usp3 Uxt Vps25 Vps29 Wfdc2 Yipf1 Yrdc
